NUDT5
Homo sapiens, CM4AI KOLF21J CRISPRi Gene Perturbation Atlas, Harmonizome

Up-regulated genes (201):
CLEC4D, MFAP4, ENTHD1, TTLL9, ENPP6, ACSS1, PCDHB1, RSPH4A, NMBR, WIF1, BEX2, AFTPH, ASPA, ADAM18, CFAP45, BATF, RGS8, ANGPTL3, FAM217A, TTC38, CFB, CD28, CBLN2, AGAP5, IL25,
LPCAT4, P2RX7, IFNGR1, PCDHGC5, PXT1, SULF1, EPX, NDP, LMNTD2, TERB1, GUCY2F, SIM1, STMND1, RRAGB, LHX1, NGEF, FGR, RAX, PLCH2, CFAP119, OR2A5, PRODH, HSD3B7, GPD1, CDH19,
P2RX3, CHAC1, ICAM4, FAM216B, ATP5ME, ANKRD61, COLEC10, AVIL, ERFE, LHX2, CMPK2, HSPB2, SLC26A9, CMBL, VXN, PLCZ1, FOXO3B, MMP20, UPK3BL2, GNRH2, RPL3L, VCX, SAT1, ERN2, CSAG2,
GAMT, SAMD11, SYT17, PSORS1C2, TPTE, XPNPEP2, SLC2A2, TBC1D3I, KCNG2, CYP2C19, ABCB1, GLRA3, RTRAF, PRNP, RFX6, FOXN4, LOC124903233, MORN5, CYTH4, CHRNA1, GJC2, SLC22A9, MFAP5, PLAAT2, SLC38A11,
P2RY8, WNT8A, CADM1, CYS1, SH3GLB2, SEMG1, NACAD, RFPL3, CYP27B1, TBX22, VSIR, HGD, OR2A42, EXOC3L1, DCN, CSTA, BEAN1, C10orf67, ASB9, S100P, TEX261, SEZ6L, PPP1R14C, OSGIN1, SIM2,
PCNX4, SPINK1, MS4A5, DUSP26, TAS2R43, GGN, OASL, FAM181B, BPIFB4, FAAP100, THTPA, CFAP141, OR13A1, MICALL2, TMPRSS7, PLA2G4E, MAP3K19, COMMD7, GLOD5, IHO1, SHE, THSD8, MRC1, SPI1, ZAR1L,
GFRA3, PGM5, TNFRSF6B, RAMACL, ACTL8, KLRF2, SNX14, VAT1L, PPP1R12A, C6orf118, SPDL1, PRRT4, SRD5A3, CHRNG, TCTN2, CRYGB, GATA4, DEFB134, LHX5, AMPD1, SBSN, ASB14, BCO1, SSTR3, SOWAHB,
CAPN9, CYP27A1, PLA2G2C, UMODL1, CPB2, DRD3, ANGPTL7, SLC22A8, APOBEC3G, MOK, ESCO1, ACOX2, AGBL3, IDI2, AMOTL1, BIK, GPR151, PTPRC, PTPRZ1, TLR5, COXFA4L2, TEDC1, PLA2G10, CKM, TULP3,
SLC46A1
